BRD-A19500257_geldanamycin_HME1_24_h_3.33_um
Homo sapiens, Harmonizome dataset LINCS L1000 CMAP Signatures of Differentially Expressed Genes for Small Molecules

Set type: small molecule perturbation
Association: gene-small molecule associations by differential expression of gene following small molecule perturbation
Measurement: gene expression by L1000 assay

Increased expression (169):
1060P11.3 ABCC1 ABHD4 ACKR3 ACTA2 ACTG2 ADAMTS5 ADCY9 ALCAM AOPEP ARID5B ASCL1 ATP9A BAZ2B BLNK CALCOCO1 CBLB CCN5 CCNG1 CCNG2 CD58 CDH3 CDK19 CDK5RAP3 CDKN1B
CITED2 CLN3 CLU CNN1 COL3A1 CREG1 CRYAB DEFB1 DENND2B DES DNAJB2 DSG2 EFNA1 EIF3F EIF3L EIF4B FAM13B FAXDC2 FBLN1 FOXO4 FTH1 FXR1 GAB2 GABARAPL1 GAS1
GBP2 GLUL GOLGB1 GOLPH3L GPC1 GPNMB GPX3 GRN HBP1 HMGCR HMOX1 HOXA5 HSD17B11 HSPA1A HSPA8 HSPB1 HSPB8 IGBP1 IGFBP3 IL15 KIAA0930 KIZ KLHL24 KRT13 KRT17
LAMB2 LAMP2 LAPTM4A LITAF LMOD1 MAGED2 MATN2 MEIS2 MKRN1 MN1 MYCN MYL9 MYLK N4BP2L1 NAV2 NBR1 NDRG1 NUMA1 NUPR1 NXN OFD1 OGT ORAI3 OS9 OSER1
OSR2 P3H2 PALLD PBX1 PBXIP1 PCBD1 PDCD4 PDLIM1 PIK3R3 PLCB4 PLXNB2 PNRC1 PPL PRUNE2 PSAP PTGIS PTN QPRT RABGAP1L RARRES1 RB1CC1 RCN1 RETREG2 RPL28 RPL31
SARAF SC5D SELENOP SEMA3C SERINC5 SERPINH1 SFN SFRP4 SH3BGRL SIDT2 SLC39A6 SNCAIP SNHG32 SOX4 SPATA20 SPON2 SQSTM1 ST13 ST6GALNAC2 STAT3 STK38 SULT1A1 SYNE2 TAGLN TMEM45A
TMT1A TNFSF10 TOX TPM1 TPM2 TPP1 TTC28 TUFT1 UBA7 USP9X VAT1 VAV3 VNN1 VPS28 WDR48 WDTC1 YPEL5 ZMIZ1 ZNF91

Decreased expression (164):
ABCE1, AIMP2, AKAP12, ANGPTL4, ANP32E, ANPEP, AREG, ARHGDIA, ASPH, BNIP3, BOP1, C1QBP, CA2, CBFB, CCND1, CCND3, CD36, CD44, CDC25A, CDC45, CEP170, CHST2, CKLF, COL10A1, CTPS1,
CXCL8, CYTL1, DDX21, DKC1, DKK1, DLC1, DTL, DUSP4, DUSP6, DUT, EEF1E1, EIF4EBP1, ELK3, EMG1, EMP1, ENO1, EREG, ERO1A, ETV1, ETV5, EXOSC2, F3, FABP5, FABP7, FAM216A,
FEN1, FH, FOSL1, FRZB, GART, GINS1, GINS2, GLRX2, GNAS, GTPBP4, HBEGF, HMGA2, HNRNPAB, IARS2, ICMT, IER3, IGFBP2, INHBA, ITGA6, ITGB5, JUN, LPXN, LTF, MALL, MAP4K4,
MCM2, MCM3, MCM4, MCM5, MCM6, MMD, MMP1, MMP9, MRPL12, MRPL15, MTHFD1, MYC, NAE1, NAMPT, NME1, NOLC1, NOP16, NPM3, NRGN, NRP1, NT5E, NXT1, PAICS, PCNA, PCOLCE2,
PDE4B, PDGFA, PDSS1, PHLDA1, PHLDA2, PLAU, PLAUR, PLEK2, PNP, POLE2, POLR3K, POP5, POSTN, PRMT1, PRSS2, PTGS2, PTPN12, PTX3, PUS7, RAI14, RANBP1, RFC2, RFTN1, RIOX2, RNF128,
RRM2, RRS1, RUVBL1, RXYLT1, SERPINA1, SERPINE1, SERPINE2, SFTPB, SIGMAR1, SLC16A3, SLC20A1, SLC25A15, SMAGP, SMYD2, SNAI2, SNRPG, SPRY2, SPRY4, SRM, SRPX, SRSF7, STC1, STEAP1, STX1A, SYNCRIP,
TGFBR2, TIMM8B, TIPARP, TIPIN, TM4SF1, TMEM158, TNFRSF12A, TRIP13, TUBG1, UAP1, UBE2E3, UPP1, VCAN, ZWINT
